Gene list: PAAF1
Species: Homo sapiens
Database: Harmonizome dataset CM4AI KOLF21J CRISPRi Gene Perturbation Atlas
Description: proteasomal ATPase-associated factor 1. This gene encodes a WD repeat-containing protein involved in regulation of association of proteasome components. During HIV infection, the encoded protein is thought to promote provirus transcription through recruitment of the 19S regulatory complex. Alternatively spliced transcript variants encoding multiple isoforms have been observed for this gene. [provided by RefSeq, Jun 2012] (NCBI Entrez Gene Database, 80227)
Set type: gene perturbation
Association: gene-gene perturbation associations by differential expression of gene A following perturbation of gene B
Measurement: gene expression by RNA-seq

Increased expression (240):
ACOT1, MILR1, MITF, GRXCR2, OR10A4, APLN, TMEM100, UCP3, FOXR1, PAX7, LYVE1, TEX13B, SPINK4, CELF3, DNMT3L, P2RY8, SLCO1B3, GJA3, RHOXF2B, ENPP6, LY86, CSRP3, NAPSA, CLEC12A, PLCH2,
OLIG3, AP3D1, GNRHR, MUC22, BMP3, KCNU1, CHRNA10, HES2, EPHB3, CLCF1, CCDC87, CCDC83, PNOC, TMEM121, CRX, LBP, SLC39A5, OR12D2, TRPV5, CYP4F12, RAPSN, F7, DGAT2L6, TDRD9, C2orf80,
GPR78, OR9H1, EIF2S3B, GBP2, AVPR1A, ST6GALNAC2, GPX6, PNLIPRP1, MGAM, SPI1, LOC124900192, TMIGD1, IRAG2, NIBAN3, DERPC, FAM90A12, CIMIP2A, RPS21-DT, OR52P1, CFAP276, STPG3, TMEM225B, CCDC187, FAM240B, GMCL2,
SRGN, PKD2L1, MLN, CDK5R2, PIWIL1, PRRT4, IL6, C1orf162, CKM, BIK, VIT, TFPI, PCDHB11, S100B, SAA2, BLNK, CEACAM8, SPATA25, OR51M1, GCSAM, OSTN, LRRN4CL, DLK2, ASIC4, TAS1R1,
OOSP1, FOXD1, CIDEA, WFDC1, WFDC9, FAM177B, HKDC1, CPA2, NPBWR1, LMOD3, P2RY13, COX7B2, BCO1, BPIFB1, TIGD3, PCP2, KRT12, CPZ, CPO, NGB, PCDHGB2, OR56A3, LCNL1, CLRN1, S100Z,
ZNF655, TEKT1, CYP26B1, SOSTDC1, RGS4, TRIM7, LGALS12, ESPNL, ABI3, SRD5A2, VMO1, CRTAM, ITGAD, CDH17, DMRT2, FCRL1, CER1, ANKS4B, LRRC36, MLIP, CDRT15L2, ZNF843, SAMD5, UTS2R, ITGB2,
EPHA5, ITGAM, AGR2, PRR15L, TRPM5, TRPM8, CD34, PRG2, CACNG3, IL17C, MT1A, NLRP5, LPA, ZNF534, CLCA4, RHOJ, TMPRSS13, TMIGD3, TGM4, CYP4B1, ANKRD2, AMELX, TICAM1, TMEM86A, RTN4RL1,
HRG, PTCRA, PRAP1, TAS2R46, CD84, PAPOLA, SLFN12, KCNK13, SPMIP2, BORCS6, TTLL1, SLC15A1, COL7A1, SPATA31H1, NOL3, GLRB, FERRY3, PTPN9, INTS4, CDS2, HECTD2, ZNF528, EDA, PDZRN3, ARHGEF12,
PRKACA, GOLPH3, TMEM191C, NDUFA9, CEP76, ZBTB6, RAPGEF6, B3GALT4, FOXM1, CHAC2, CNTLN, EBF4, LDHD, NCOR2, SAXO1, BEX4, CYFIP2, TC2N, MANBAL, MAPKBP1, ATXN1, NUP210L, ZNF69, WBP1, LRFN4,
POMZP3, SPIN2A, METTL27, MED13, LAMTOR4, DHRS7B, PRKD1, RBM48, PAFAH1B1, RALA, CRAMP1, C1QTNF6, TBC1D19, TMEM106C, ZMYM2

Decreased expression (125):
TNS2 C19orf84 SUN3 STX7 CASS4 KCNIP3 VILL COA4 TCEA3 GDNF SFN NAA11 CACNA1F PGM5 SSPN IRX3 PCDHGA11 DGKD ANG PIK3R6 NKPD1 SLC16A6 IPCEF1 PGLYRP1 VCX3B
NMBR LDB3 RASA4 MTM1 DEPP1 CNR2 CCDC198 PRR4 CCDC73 ISL2 TNN TMEM151A TMPRSS11D SPMIP11 CAPN11 PANX2 ENTPD2 STAG1 BEST4 MMP21 GPX1 PKMYT1 SDCBP2 NEXN COX6B1
PRSS3 TSNAXIP1 RGPD1 CRYGN GCNT7 CCDC62 ZXDB SWAP70 ZNF692 RTRAF RTN4R SPDYE12 ESPN DNAJB1 PKN3 PHKA1 SPDYE18 ETFBKMT ECSCR POLR3K ANKUB1 CAAP1 PABPC1L PEBP1 PGLS
SNX22 PHF23 HNRNPDL TENT2 SNIP1 TBC1D13 ETFA PGM2 TOMM40 POT1 MANF RHBDL1 ZNF70 ZNF706 FLRT1 PLCXD2 WDR90 KAT6B UBP1 DCTD HMGB1 PIP4K2A SOX5 ERBB3 AKR1E2
SPATC1L SEZ6 ALG5 AP2A1 NAA40 UQCRC1 GTF2H2C RIOX2 TTPA MELTF RHBDL2 ASNS TMEM231 CDC42 JAKMIP1 CTDP1 RPL8 LYPD3 HRH3 ST14 SMG8 PARP11 IMPA2 JPT1 ATP13A1
